Gene list: IP6K1
Species: Homo sapiens
Database: Harmonizome dataset LINCS L1000 CMAP CRISPR Knockout Consensus Signatures
Description: inositol hexakisphosphate kinase 1. This gene encodes a member of the inositol phosphokinase family. The encoded protein may be responsible for the conversion of inositol hexakisphosphate (InsP6) to diphosphoinositol pentakisphosphate (InsP7/PP-InsP5). It may also convert 1,3,4,5,6-pentakisphosphate (InsP5) to PP-InsP4. Alternatively spliced transcript variants have been described. [provided by RefSeq, Jun 2011] (NCBI Entrez Gene Database, 9807)
Link: https://ncbi.nlm.nih.gov/gene/9807
Set type: gene perturbation
Association: gene-gene associations by differential expression of gene A following perturbation of gene B
Measurement: gene expression by L1000 assay

Increased expression (249):
HPGD, RNASE1, DPYD, PDGFD, NETO2, MYBL1, PON3, TXNDC9, ADH1B, TIMP3, CEP15, SH3BGRL, TGM2, MICAL2, CSF2RB, AMIGO2, PRC1, KIF20A, RNPS1, AKR1C3, ADORA2B, CXCL14, MDFIC, SUB1, COL4A5,
PHACTR2, GLS, SRC, QSOX1, CDC20, GSAP, ALDH1A1, SOCS5, TDO2, SOX11, HMGB2, ADGRL2, MYH11, ELF5, ALCAM, EREG, AKAP8, RBM3, S100A2, FMO3, ELP1, CDKN2C, TPSAB1, UXT, NMU,
FAM3C, CXCL9, ANXA4, SNAP25, ARID4B, FZD6, AKT3, INA, DHRS7, SLCO1B3, PTGER4, NOVA1, NDRG2, CFH, KAT2B, CDC42EP3, MTCL1, GSTA1, DYNLL1, GYG1, SLC26A2, NIBAN1, ZNF395, FABP4, ADGRF5,
ANP32A, HABP2, BEX1, SLC29A1, CAV1, SFRP1, ERBB4, SEMA3C, TMX1, GABRP, TENT4A, LGR5, AKR1C1, XYLT1, DUT, VTCN1, CYP2B6, STMN2, BUB1B, SUPV3L1, ANGEL2, APIP, BNIP3, PLOD2, OIP5,
EIF4G1, ACSL1, GALNT1, OLFML2A, REV3L, DNMT1, SUV39H1, LGALS1, SLC2A4RG, SRSF1, ELAPOR1, NIT1, CCNB1, MEIS2, OTUB1, ADGRL3, RGS13, ELOVL5, TMED7, PIGB, HSD17B6, CAMKK2, GALNT10, SRP9, XCL1,
STAT4, HMGCS2, MGAT2, DNAJA3, PPP1R3C, C1QA, CLEC2B, CNN3, CYP2A6, MTRR, ICMT, GOLGA8H, SERPINI1, SKP2, KCNS3, TMEM158, MCTP2, GBA1LP, RAB33A, SLC38A1, PDLIM7, NR1H4, RTN1, NELL1, NR2F1,
ACSL5, NPM3, NPTX2, TSPYL5, FGL2, PMP22, ZDHHC13, PCSK6, ITPR1, UAP1, PON1, GNG11, EDEM3, ROCK1, RUFY3, LRRC40, NFASC, CREB1, RXRA, PLN, DNAAF2, CRIM1, AKR1C2, EGLN3, SLC37A4,
HPGDS, RAB38, SQLE, PRKD3, SAMSN1, C4BPA, RTN3, GIMAP6, MPZL2, KLHDC3, PID1, PEA15, CDKN3, LOC283683, HNMT, SERBP1, SEC24D, USP7, RAPGEF5, AKR7A2, ADAMDEC1, PPP3CB, CIT, AZF1, NAV3,
SLC25A24, NUP133, PLA2G4A, FSD1, ENPP4, VBP1, ALDH1A2, JCHAIN, CDH2, PSRC1, PIGN, GUCY1A1, COXFA4L2, KDELR2, GBE1, APBA2, TMEM14A, NSF, KCNMB1, IPO9, APOD, ARL4A, GRIA2, PRMT3, TRIO,
GALC, EPS15, DEK, CPB1, TASOR2, UBR2, IDO1, YTHDF1, PIP, LRRC17, SMAD7, TFAP2A, TRIP13, FPR3, KIF5B, TRA2B, SERPINA7, SEC63, CD48, AGA, BEX3, SPAG16, RPA1, CD59

Decreased expression (250):
IFI6, CDKN1A, MX1, ISG15, KLF6, ATF3, IRF7, EIF5A, ETFB, S100P, TNNT1, IFI27, ITM2C, HSPA1A, HSPB1, BST2, CYBA, SAT1, ASS1, MAL, CFB, CXCL8, EFNA1, CA2, MBOAT7,
ISG20, BAG3, CLEC11A, ECM1, IRS2, PSAP, PEBP1, LCN2, GPX1, DMTF1, KLK10, RBM47, TSPAN8, TNIP1, IFIT1, TNFRSF10B, DEFB1, BHLHE41, IFIT3, ELF3, SPR, IFI44L, CLU, RAB13, DNTT,
RBM38, EIF2S3, IGFBP2, SLC39A4, CASP2, CASP7, MSLN, OAS1, TACSTD2, CLDN7, MVP, SERINC5, NUDT4, SLC1A1, RAMP1, H2AC6, TNFAIP3, G0S2, H2BC5, IFITM1, AKAP12, HSPB8, HERC5, MMD, SCAND1,
PGGHG, CXADR, BMP2, ERAP2, TUBB2A, HSPH1, LGALS3BP, HMGA1, AKAP8L, KLK11, IL6R, HERC6, LRP4, SH3YL1, HSPA6, CRYAB, PAK1, SQSTM1, GMDS, SLC18A1, SH3TC1, RAB25, EGR1, MDK, VPREB1,
EPS8L1, SLC67A1, SP110, CX3CL1, OGA, RHOF, RELB, DUSP3, DNAJA1, CHAC1, MSMB, SCGB2A1, NEU1, SLC25A37, INHBA, SEMA3B, DNAJB1, LTBP2, ARPC1B, SOX4, CRK, TSPAN1, MGMT, ADD3, OAS3,
BUD31, ANXA11, GSTP1, CRIP1, H1-10, COBL, KRT19, DSG2, SNHG32, CD99, RTN2, COG7, LTF, SLC2A3, MAP4K4, LYPD1, HLA-B, INAVA, MEIS1, STEAP1, RBM34, TICAM1, MSRB2, ZNF185, KRT15,
SPON1, PARP12, NPTXR, ID3, ETHE1, AOC1, IFI44, APOL2, LY6E, KLK8, GPX3, CD81, MUC16, SERPINB1, AKIRIN1, VAMP8, DDAH2, UBFD1, GABARAPL1, GPX4, AMDHD2, GBP2, DDR2, SAMD9, AHCY,
TPM2, GLRX, TFRC, RCAN1, MXRA7, TADA2A, CARHSP1, TAP1, IRF1, HMOX1, VDAC1, PDZK1IP1, ADGRG2, NUTF2, RNASET2, YPEL5, POR, CTSB, GJA1, DDX11, ADAMTS1, BEX4, ZMAT3, NDRG1, GSTZ1,
TRIP6, CNOT4, NPAS2, ALDH7A1, CXCL2, PLAAT3, MID1IP1, FBXO21, GRN, TSC22D1, CLDN3, QPRT, BBLN, CDH1, ZBED2, ERP29, FNBP1L, MMP10, CHEK1, ATOX1, MYO1C, PDE9A, EEF1D, H1-2, DDIT3,
UBE2L6, MRPS16, ZNF430, THBS2, LAMB3, MYL6B, MZB1, PSCA, MXRA5, ZYX, YBX3, PCNA, JUP, RPS6KA1, SORD, CBR3, AAMDC, HSP90B1, RAB4A, CLDN10, ALDH5A1, SMARCD3, MAP1LC3B, IFI35, PTGES
